Set: CD-437
Species: Homo sapiens
Database: Harmonizome dataset LINCS L1000 CMAP Chemical Perturbation Consensus Signatures
Set type: small molecule perturbation
Association: gene-small molecule associations by differential expression of gene following small molecule perturbation
Measurement: gene expression by L1000 assay

Increased expression (3):
SESN1 JUN DDB2

Decreased expression (3):
- PLK1 (polo like kinase 1)
- CENPF (centromere protein F)
- ASPM (assembly factor for spindle microtubules)
